Organism: Homo sapiens
Source: Enrichr library L1000 Kinase and GPCR Perturbations
Set type: genes differentially expressed after knockdown, knockout, mutation or overexpression of the named gene
Resource: https://clue.io/

Up-regulated or higher (300):
ARMCX4, PPARA, GRM5, USP49, IL18BP, USP2, KIAA1654, ZNF224, MKRN3, EFNA2, TTC38, SAA3P, PAX4, ASIC4, MYF5, INE1, B3GALT5, OR2B6, USP22, LARGE1, HOXD3, TONSL, LGALS13, H3C12, DAGLA,
CEP104, OR2S2, TAF9B, ZFHX2, VRTN, DNAJC4, DNAJC28, GPR135, ATPAF2, SLC22A6, EIF3M, DTX3, PRDM14, TNPO2, GEMIN8, FNDC8, GUCA1A, SPATA6L, PTPN1, UCP1, SIGLEC8, POFUT2, NRSN2, C3orf36, GAGE1,
NENF, EPO, GHRH, RBM17, MECP2, PCDHA6, HUWE1, ADRA2B, TJAP1, NPRL2, SIT1, TACR1, KCNH6, G6PC2, RHD, ELMO3, POU4F3, PRKCG, C13ORF41, IQCK, PRKACA, ALX3, DOP1A, OBP2A, PYHIN1,
BICDL1, HCRTR2, UNC93A, TIMP1, DCAF4, PBX2, GON4L, RAB40AL, MIA3, CPLX2, CHRNA10, SLC22A17, DLEU2, LOC257152, HTR7, TBX1, BTRC, KHDRBS2, IFNAR1, LOC100093698, NCLN, VENTX, TPT1, LOC100294145, FLJ11710,
C5AR2, MIER2, CSPP1, TRIM62, CRX, MAGEL2, ASB1, MYRF, ZNF613, ZNF440, ZSWIM8, S100A13, FGFR2, URB1, SH2D3A, OGG1, PCDH11X, CABP2, SH3BP2, ZNF132, RPS6KA6, DRD4, PLCH2, PPARD, FFAR3,
DDO, POU2F2, PACS1, MAP2K7, BAZ2A, NR2E3, GAS8-AS1, DUSP21, CRYBG2, HOXD1, DXO, F11, ZNF556, CCDC121, ACOT11, INSL5, B3GALT1, CYP2U1, GIPR, TAP2, ADGRF1, ZMYM6, BIN3-IT1, DNAI4, IL36R,
GPR25, POU6F2, GABRB3, KLF17P1, EFNA5, MSI1, MOCS1, RAB40A, HUNK, SLC11A2, KERA, KIAA0319, SZT2, TUBB7P, TTLL4, PPY, NFKBIE, OR1F2P, PDE6B, ZBP1, FCGR1A, OR1E1, IL25, PSKH1, ARSD,
PDE6H, KCNA1, CNPY4, KLHL35, ZBTB6, PCDHGB6, ENTREP2, PTPRH, NFKB2, GPR12, OR3A2, BTN2A3P, EDA, HNF4A, LIM2, RIMS1, GUCY2F, CNGB1, TAF1C, MAU2, PCGF3, CRACDL, MEF2D, PPIL6, PPIEL,
TNFSF14, ZNF44, SLC5A12, STXBP5L, EML2, ERI3, PLEKHG3, NCR2, PDE3A, DLG4, SHANK2, VDR, ZNF235, OCM2, THAP3, EXOSC1, WDR59, PDE12, RHCE, IFT140, ANKMY1, GFOD3P, CROCCP3, KCNB2, LOC389906,
TLN2, RAD52, CEP290, ATP8B2, VAC14, SLC34A1, TRIM48, IBA57, EXOC6B, IGSF9B, ERCC2, TTLL3, MON2, GPR157, TRBV10-2, PKNOX1, ATXN2L, TMEM8B, GPR37L1, ZNF345, ZNF362, SENP7, CCL7, TRIM10, IQSEC2,
STAM2, GRID2, DELE1, RBPJL, DDR1-DT, SSTR3, IL36A, USP53, DCAF13, CYSLTR1, PDGFB, EMX1, JAK3, ZNF79, H2AC15, ARHGAP35, PRDM11, RPL24, ZNF154, SP3P, ACVR2A, C5, DHDDS, CDC14A, GFOD2,
GNAT1, L3MBTL1, PRKG1, ICAM5, TEX13A, RRH, GOLGB1, SLC22A13, XYLB, CACNA1G, ANP32CP, CACNA1C, AKT2, GABRR1, ZNF155, PLSCR2, HTR7P1, LAT2, ST7L, SLC28A2, ZNF180, ZNF205-AS1, CDK10, SLC19A4P, FABP2

Down-regulated or lower (300):
TNKS, ADAM22, ANP32E, TEX28, DSCAM, SHMT1, NKX2-1, FKBP3, ALK, RPL7, DDX46, FBXO24, ZNF236, CDH20, SLC5A7, KRT35, C6orf15, KCNC3, HUS1, CACNA1S, KIN, DGCR5, LOC100131298, ATP2B3, ELP6,
CGGBP1, H2AX, LRRC20, MKRN2, ZNF280B, EDRF1, KIR3DX1, RPS13, TPSG1, PIWIL2, ADPRH, GIT2, DPF3, P2RX2, SETD2, ACADL, THOC5, NCKIPSD, PAX7, KCNA4, KLHL25, FOXRED2, AOC2, ZNF41, RNF8,
RPSA, TFDP3, CDK13, FSTL4, CDC25C, C1orf35, TBX19, AP5S1, FOXD2, ERCC6L, RDH8, ADAMTS8, ACRV1, BTG4, TEX13B, PITPNM3, TOP3A, STXBP6, OR10C1, CREG1, PTCD1, RBM19, IFNA6, COMT, HLA-DOA,
LONRF3, UBE2E1, CASC3, NABP1, EFR3B, FHL3, MCMBP, OR2J3, RPS27, VPS53, PRKAG2, SLC25A10, COA1, CYP2F1, USP6NL, SLC24A1, SMG6, YY2, ZNF197, NRG2, LOC100130331, NOAZFP, TAF6L, ZBTB25, RPLP1,
SF3A1, FAM120C, PGP, SGF29, RPL39L, SLC6A6, TADA2A, CYP3A43, ANKLE2, FANCC, MAPKAPK5, ZNRF4, UBOX5, LOC100131510, HTR1D, ZNF592, TRMO, QTRT2, AKAP3, PGRMC1, FGF6, ZNF407, RPL39, DRD2, SMAD9,
AURKA, ELL2, TFIP11, RBFA, PROS1, S1PR2, SAP30, AZGP1P1, FBXO22, TIMELESS, RPS10, SART3, TMPRSS15, CEACAM4, DCLK2, OPRM1, CAPN10, CEP97, COMMD4, TSPY1, ZNF614, SORBS1, RCVRN, PIK3R4, SCN8A,
OR12D2, NPHP1, SUV39H1, BLVRA, TASOR, UBE3B, RMND5A, SNAPC5, AGRP, ZSWIM1, ZCCHC14, FRMD8, GOLGA6A, CENPF, AURKB, MVB12B, DAPK2, KIF20A, EDA2R, FSHR, KLHL29, ZNF710, PCDHB1, NCBP2, POPDC2,
LY6G6E, PLEKHA8P1, PUF60, ZC3H11A, RPS23, IDI2-AS1, ABI2, PHEX, BIRC5, PCBP3, CEP152, ING1, TAAR3P, LOC100287483, ARHGAP10, INCENP, SNF8, PSG1, SLC30A3, MGAT5, STAG1, CBL, MTMR3, MPL, ABCC9,
TSSK1B, HTR4, TUB, RPL6, ULBP1, ZFP64, RPS15A, H2BC14, DCLRE1C, RPL27, NKX2-5, CHRM4, PAFAH1B2, PPP2R3C, CSTF1, CEACAM3, PCMT1, ROS1, ZIC4, OR52A1, RPS29, PTPN11, ANP32B, ATXN3, EPCAM,
LPAL2, MELTF, NCR1, NPY2R, KRT33B, ANGPT4, PAX3, TAS2R7, PIK3R3, SLC39A9, MCPH1, KYAT1, UBE2C, AMBN, LRRC75B, KRT38, VAMP5, KANSL3, JRK, RUNX2, SLC19A1, ELP1, CYP2R1, SCAND2P, PCM1,
EXTL3, IRS4, PHAF1, FMO6P, MFAP3, PHF2, POLG, SNX1, DRICH1, RPL41, RPLP0, GRK4, TLX1, RXFP3, CNTLN, RPS18, UPF2, SPG21, BUB1, NUP50, MAP7D3, SNX6, PRAMEF10, KCNJ12, TECPR2,
DVL2, FOXJ3, TEC, ITPK1, RPL19, SIGLEC6, EPM2A, LBR, LGALS14, GALK1, MTNR1B, NAAA, WAPL, WNT16, NUP188, KCNA2, PPP4R2, GNPDA1, BRD8, ADRB1, PRPF18, ADRA1A, TLE3, ECE1, RPL32

Set: MAPKAPK5 knockdown 96h A375
